Gene list: CPC004 VCAP 6H-bisacodyl-10.0
Species: Homo sapiens
Database: Enrichr library LINCS L1000 Chem Pert
Set type: genes differentially expressed after treatment with a drug or compound
Resource: https://clue.io/

Up-regulated or higher (131):
- ABCA5 (ATP binding cassette subfamily A member 5)
- ABHD5 (abhydrolase domain containing 5, lysophosphatidic acid acyltransferase)
- ACSF2 (acyl-CoA synthetase family member 2)
- ACTB (actin beta)
- ADAMTS7 (ADAM metallopeptidase with thrombospondin type 1 motif 7)
- ADAMTS8 (ADAM metallopeptidase with thrombospondin type 1 motif 8)
- ADCYAP1 (adenylate cyclase activating polypeptide 1)
- AKIRIN2-AS1
- AKT1 (AKT serine/threonine kinase 1)
- ALDH6A1 (aldehyde dehydrogenase 6 family member A1)
- AMPD1 (adenosine monophosphate deaminase 1)
- AMPD2 (adenosine monophosphate deaminase 2)
- AMT (aminomethyltransferase)
- AMZ2 (archaelysin family metallopeptidase 2)
- AP3S2 (adaptor related protein complex 3 subunit sigma 2)
- APOO (apolipoprotein O)
- APPBP2 (amyloid beta precursor protein binding protein 2)
- ARHGAP32 (Rho GTPase activating protein 32)
- ARHGAP33 (Rho GTPase activating protein 33)
- ARID3B (AT-rich interaction domain 3B)
- ARIH1 (ariadne RBR E3 ubiquitin protein ligase 1)
- ARIH2 (ariadne RBR E3 ubiquitin protein ligase 2)
- ASPA (aspartoacylase)
- ASPN (asporin)
- ATP2B1 (ATPase plasma membrane Ca2+ transporting 1)
- ATP5F1D (ATP synthase F1 subunit delta)
- ATXN10 (ataxin 10)
- AURKA (aurora kinase A)
- AVEN (apoptosis and caspase activation inhibitor)
- BDH2 (3-hydroxybutyrate dehydrogenase 2)
- BTBD3 (BTB domain containing 3)
- BTNL2 (butyrophilin like 2)
- C11orf71 (chromosome 11 open reading frame 71)
- CACNA1I (calcium voltage-gated channel subunit alpha1 I)
- CALU (calumenin)
- CBFA2T2 (CBFA2/RUNX1 partner transcriptional co-repressor 2)
- CBLL1 (Cbl proto-oncogene like 1)
- CCDC22 (CCC complex scaffolding subunit CCDC22)
- CCDC91 (coiled-coil domain containing 91)
- CCHCR1 (coiled-coil alpha-helical rod protein 1)
- CD6 (CD6 molecule)
- CDC14A (cell division cycle 14A)
- CDKN2D (cyclin dependent kinase inhibitor 2D)
- CELP (carboxyl ester lipase pseudogene)
- CEP72 (centrosomal protein 72)
- CFH (complement factor H)
- CLCN7 (Cl-/H+ antiporter 7)
- CMC2 (C-X9-C motif containing 2)
- CNMD (chondromodulin)
- CNOT8 (CCR4-NOT transcription complex subunit 8)
- COLQ (collagen like tail subunit of asymmetric acetylcholinesterase)
- CSNK2A1 (casein kinase 2 alpha 1)
- CTNNA1 (catenin alpha 1)
- CTNS (cystinosin, lysosomal cystine transporter)
- CUL4B (cullin 4B)
- CUL5 (cullin 5)
- DCAF11 (DDB1 and CUL4 associated factor 11)
- DCUN1D4 (defective in cullin neddylation 1 domain containing 4)
- DDX19A (DEAD-box helicase 19A)
- DDX31 (DEAD-box helicase 31)
- DLAT (dihydrolipoamide S-acetyltransferase)
- DNAI2 (dynein axonemal intermediate chain 2)
- DNAJC6 (DnaJ heat shock protein family (Hsp40) member C6)
- DPM2 (dolichyl-phosphate mannosyltransferase subunit 2, regulatory)
- DSG2 (desmoglein 2)
- DUT (deoxyuridine triphosphatase)
- EDEM3 (ER degradation enhancing alpha-mannosidase like protein 3)
- EIF5A (eukaryotic translation initiation factor 5A)
- ELAVL1 (ELAV like RNA binding protein 1)
- EP400 (E1A binding protein p400)
- EPAS1 (endothelial PAS domain protein 1)
- ERG (ETS transcription factor ERG)
- FBXO9 (F-box protein 9)
- FEN1 (flap structure-specific endonuclease 1)
- FGA (fibrinogen alpha chain)
- FOXF1 (forkhead box F1)
- GABRA3 (gamma-aminobutyric acid type A receptor subunit alpha3)
- GABRA4 (gamma-aminobutyric acid type A receptor subunit alpha4)
- GFAP (glial fibrillary acidic protein)
- GGCX (gamma-glutamyl carboxylase)
- GHRHR (growth hormone releasing hormone receptor)
- GPATCH1 (G-patch domain containing 1)
- GPC4 (glypican 4)
- GTF2E2 (general transcription factor IIE subunit 2)
- H4C3 (H4 clustered histone 3)
- HBB (hemoglobin subunit beta)
- HNRNPA3 (heterogeneous nuclear ribonucleoprotein A3)
- IDH2 (isocitrate dehydrogenase (NADP(+)) 2)
- IFI44L (interferon induced protein 44 like)
- IGFBP1 (insulin like growth factor binding protein 1)
- INPP4B (inositol polyphosphate-4-phosphatase type II B)
- ISYNA1 (inositol-3-phosphate synthase 1)
- ITCH (itchy E3 ubiquitin protein ligase)
- ITPR3 (inositol 1,4,5-trisphosphate receptor type 3)
- JUN (Jun proto-oncogene, AP-1 transcription factor subunit)
- KCNA10 (potassium voltage-gated channel subfamily A member 10)
- KCNK1 (potassium two pore domain channel subfamily K member 1)
- KIF5C (kinesin family member 5C)
- KLF3-AS1 (KLF3 antisense RNA 1)
- LAIR1 (leukocyte associated immunoglobulin like receptor 1)
- LEPR (leptin receptor)
- LTBP4 (latent transforming growth factor beta binding protein 4)
- NAXD (NAD(P)HX dehydratase)
- NOP14-AS1 (NOP14 antisense RNA 1)
- NOTCH1 (notch receptor 1)
- NPM1 (nucleophosmin 1)
- NPM3 (nucleophosmin/nucleoplasmin 3)
- NRP1 (neuropilin 1)
- NTRK2 (neurotrophic receptor tyrosine kinase 2)
- NUP93 (nucleoporin 93)
- PGRMC1 (progesterone receptor membrane component 1)
- POLE2 (DNA polymerase epsilon 2, accessory subunit)
- PRCP (prolylcarboxypeptidase)
- PRDX6 (peroxiredoxin 6)
- PRR14 (proline rich 14)
- PTGDR (prostaglandin D2 receptor)
- PTPRC (protein tyrosine phosphatase receptor type C)
- RAD50 (RAD50 double strand break repair protein)
- RASGRF1 (Ras protein specific guanine nucleotide releasing factor 1)
- RETREG2 (reticulophagy regulator family member 2)
- SMARCA4 (SWI/SNF related BAF chromatin remodeling complex subunit ATPase 4)
- SULT1E1 (sulfotransferase family 1E member 1)
- TAX1BP1 (Tax1 binding protein 1)
- TMCO1 (transmembrane and coiled-coil domains 1)
- TP53 (tumor protein p53)
- TP53BP1 (tumor protein p53 binding protein 1)
- TPP1 (tripeptidyl peptidase 1)
- VCL (vinculin)
- XK (X-linked Kx blood group antigen, Kell and VPS13A binding protein)
- YIF1B (Yip1 interacting factor homolog B, membrane trafficking protein)
- ZKSCAN5 (zinc finger with KRAB and SCAN domains 5)

Down-regulated or lower (68):
- ABHD2 (abhydrolase domain containing 2, acylglycerol lipase)
- ACOX1 (acyl-CoA oxidase 1)
- ADGRE3 (adhesion G protein-coupled receptor E3)
- AGER (advanced glycosylation end-product specific receptor)
- AKAP9 (A-kinase anchoring protein 9)
- ALMS1 (ALMS1 centrosome and basal body associated protein)
- AP2B1 (adaptor related protein complex 2 subunit beta 1)
- ARL1 (ARF like GTPase 1)
- B4GALT1 (beta-1,4-galactosyltransferase 1)
- BCAP29 (B cell receptor associated protein 29)
- C6orf62 (chromosome 6 open reading frame 62)
- CCNK (cyclin K)
- CDC5L (cell division cycle 5 like)
- CDC6 (cell division cycle 6)
- CEACAM5 (CEA cell adhesion molecule 5)
- CEBPA (CCAAT enhancer binding protein alpha)
- CENPC (centromere protein C)
- COPB2 (coat protein complex I subunit beta 2)
- COPZ2 (coat protein complex I subunit zeta 2)
- CPNE6 (copine 6)
- DCAF6 (DDB1 and CUL4 associated factor 6)
- DICER1 (dicer 1, ribonuclease III)
- DKC1 (dyskerin pseudouridine synthase 1)
- DMAC2 (distal membrane arm assembly component 2)
- DYNC2LI1 (dynein cytoplasmic 2 light intermediate chain 1)
- EGFR (epidermal growth factor receptor)
- EIF2B3 (eukaryotic translation initiation factor 2B subunit gamma)
- EML3 (EMAP like 3)
- EPHB1 (EPH receptor B1)
- EPRS1 (glutamyl-prolyl-tRNA synthetase 1)
- FIS1 (fission, mitochondrial 1)
- FKBP4 (FKBP prolyl isomerase 4)
- FN1 (fibronectin 1)
- FOXO1 (forkhead box O1)
- GABBR2 (gamma-aminobutyric acid type B receptor subunit 2)
- GABPB1-IT1 (GABPB1 intronic transcript)
- GPX1 (glutathione peroxidase 1)
- H2BC8 (H2B clustered histone 8)
- HDGFL3 (HDGF like 3)
- HTR5A (5-hydroxytryptamine receptor 5A)
- ICAM3 (intercellular adhesion molecule 3)
- IHH (Indian hedgehog signaling molecule)
- IL1B (interleukin 1 beta)
- IL6ST (interleukin 6 cytokine family signal transducer)
- KDSR (3-ketodihydrosphingosine reductase)
- LPGAT1 (lysophosphatidylglycerol acyltransferase 1)
- LYRM1 (LYR motif containing 1)
- MVB12B (multivesicular body subunit 12B)
- NOLC1 (nucleolar and coiled-body phosphoprotein 1)
- NRAS (NRAS proto-oncogene, GTPase)
- NT5DC2 (5'-nucleotidase domain containing 2)
- OXCT1 (3-oxoacid CoA-transferase 1)
- OXSM (3-oxoacyl-ACP synthase, mitochondrial)
- PAK6 (p21 (RAC1) activated kinase 6)
- PCLAF (PCNA clamp associated factor)
- PIP4K2B (phosphatidylinositol-5-phosphate 4-kinase type 2 beta)
- PLEKHM1 (pleckstrin homology and RUN domain containing M1)
- PPP1R7 (protein phosphatase 1 regulatory subunit 7)
- PSMB10 (proteasome 20S subunit beta 10)
- PSMG1 (proteasome assembly chaperone 1)
- PTPRK (protein tyrosine phosphatase receptor type K)
- SHB (SH2 domain containing adaptor protein B)
- SLF2 (SMC5/6 complex localization factor 2)
- SMNDC1 (survival motor neuron domain containing 1)
- TEDC2 (tubulin epsilon and delta complex 2)
- TIMM9 (translocase of inner mitochondrial membrane 9)
- TMEM258 (transmembrane protein 258)
- ZNF638 (zinc finger protein 638)
